Silenced gene: SLC45A2
Species: Homo sapiens
Database: CM4AI KOLF21J CRISPRi Gene Perturbation Atlas, Harmonizome

Up-regulated genes (254):
AACS, ABCG4, ABHD1, ACRBP, ADAM18, ADCY4, ADISSP, AFF2, ALDOB, ALOX15, AMN, ANKRD55, AOX1, APBB1IP, ASB10, ASGR2, ATP6V0D2, B3GALT2, BMP5, C8orf90, C9, CAMKK1, CAP1, CAPS2, CASQ1,
CBLIF, CD28, CD3G, CD8B2, CD96, CDKN3, CELA2A, CFAP184, CFAP45, CFAP99, CFP, CH25H, CHRNA6, CLDN34, CLEC4C, COPG1, CORO6, COX8C, CSF3R, CTF1, CTXN2, CXCL2, CYP26C1, CYP2A6, CYSLTR1,
DAO, DCAF15, DLK2, DMBX1, DMRTC1, DMTN, DNAAF11, DNAAF8, DNASE1L2, DRC1, DRC3, DSG3, DUSP12, DUSP15, DUSP29, DVL3, EBI3, EFCAB9, EIF2AK2, EOLA1, EPGN, ERICH6B, ERVFRD-1, F13A1, FABP6,
FAM181B, FAM186B, FAM221B, FAM227A, FAM240C, FAM241B, FAM90A11, FBXO38, FBXO40, FBXO47, FFAR4, FIMP1, FMO3, FOXD1, FPR1, FXYD3, GFI1, GJB1, GJB3, GNAT2, GPBAR1, GPR132, GPR37, GPR85, GPSM3,
GREB1L, GRP, GSTT2B, GZMM, H1-8, HHLA2, HSPA1L, HTR4, IFT20, IGSF9B, IL10RA, IL12A, IL21R, INHBA, IRF4, ISL1, ITIH3, ITM2A, KBTBD7, KLK11, KNG1, LASP1, LCN1, LDHC, LGALS8,
LINC02798, LOC107986837, LOC124906010, LRRC71, LY6G5B, MARCOL, MEIS1, MFN1, MIA, MPP4, MTA1, MTHFSD, MYEOV, MYL10, MYO16, MYOF, NACA2, NEUROG2, NFAM1, NKX2-6, NRBP2, NT5DC1, NUTM2A, NWD2, NYX,
ODAD1, OR1B1, OR2B6, OR51L1, OR8D4, PAIP2B, PARL, PATE1, PCDHB1, PCDHB13, PCDHB9, PDE7B, PGR, PIGZ, PIK3R6, PKDREJ, PLA2G4E, PLA2G5, PLD1, PLEKHS1, PLPP4, PNMA8B, PPBP, PRKACA, PRR18,
PRSS22, PRTFDC1, PTGR1, PTH1R, RAB2A, RAE1, RAET1G, RALA, RGPD3, RNF227, RRP8, SAMD11, SAP30BP, SBK3, SCGB3A2, SELENOK, SEPSECS, SERPINA10, SERPINA11, SERPINB11, SH2D7, SLC13A5, SLC17A6, SLC19A2, SLC2A3,
SLC38A3, SLC39A12, SLC5A1, SLC5A9, SLC6A17, SLFN12L, SMARCD2, SMCO1, SMIM22, SOX18, SPATA46, SPI1, SPZ1, SRSF11, SS18L2, SSR1, SYTL4, TACR2, TARP, TEX52, TG, TMED6, TMEM121, TMEM217, TMEM235,
TMPRSS11A, TMPRSS4, TMPRSS6, TRIM17, TRIM5, TRIM55, TRIML2, TRPV6, TSPAN32, TTC3, TUBB2A, UBR5, UGT2B4, VCPKMT, VLDLR, VN1R1, WNT10B, WSCD1, ZBED6, ZC3H12D, ZKSCAN2, ZKSCAN5, ZNF366, ZNF506, ZNF609,
ZNF682, ZNF703, ZNF791, ZNF84
